Silenced gene: H2BC5
Species: Homo sapiens
Database: CM4AI KOLF21J CRISPRi Gene Perturbation Atlas, Harmonizome

Up-regulated genes (258):
ABCA1, ACOT12, ACSM5, ADGRE3, ADIRF, ADRB2, AKR1E2, ANKRD33, ANKRD37, ANO9, ANXA13, ANXA8L1, ARMCX5-GPRASP2, ARSF, ASB17, ATP13A5, AVIL, B4GALT5, BACH2, BAHD1, BFSP2, BLID, BLNK, BSPRY, C10orf53,
C1orf232, C1QTNF9, C20orf144, C2CD2L, C2CD4B, C5AR1, C6, C9orf57, CABP7, CACNA1S, CACNG1, CBY2, CCDC195, CCL25, CD80, CD8A, CD8B2, CDC42BPB, CFAP141, CHCHD4, CHRM4, CITED4, CKAP5, CLEC18A, COL15A1,
CPA4, CRTAM, CRYBG2, CSF1R, CSMD3, CYBB, CYP2J2, DEDD2, DGAT2L6, DHRS2, DHRS9, DLGAP5, DNAAF6, DNAJC5B, DYNAP, DYSF, EHD3, ELOVL3, EPHB3, ETFB, F2, FAHD1, FAM187B, FAM237A, FBXO40,
FBXO47, FNDC1, FOSB, GALNTL5, GBP3, GDNF, GGH, GH2, GHRHR, GIPC2, GIPC3, GOLGA6L4, GRAMD2A, GRIA2, GTF2A1L, GYPB, HAO2, HAPSTR2, HCRTR1, HCRTR2, HDX, HES3, HES5, HPR, HSPB9,
HTR1F, IBSP, ICA1, IFITM10, IL23R, INHBB, IRAK4, ITGBL1, KCNJ13, KCNK10, KCNS1, KHDC3L, KISS1, KTN1, LAIR1, LOC124900192, LRRD1, LRRN4CL, LY6H, LYL1, MAF1, MARVELD1, MBP, MCM3AP, MED4,
MGAM2, MIA, MLC1, MMP10, MORC1, MTCH1, MUC16, MUC17, MUC2, MYO7B, MYOCOS, MZB1, NAE1, NANOGNB, NIM1K, NPR3, NT5C1B, NUDT18, NXPE2, OLFM4, OR1D2, OR52H1, OR52N2, OR5V1, OR9Q1,
OVCH1, OXGR1, P2RY13, P2RY6, PCDH8, PCDHGA12, PCDHGA5, PCMTD2, PDK4, PDZD9, PECAM1, PIK3R5, PLAAT2, PLEKHO1, PLIN1, PLN, PMM2, POF1B, POTEF, PPP1R27, PPP3R2, PPY, PRDM15, PRR20G, PTGER1,
RAB34, RAET1E, RAX, RBM15, REELD1, RFX6, RGS13, RHAG, RLIM, RNF103, RNF32, RXRG, SAMD7, SCN10A, SDHAF4, SDSL, SECTM1, SEPTIN12, SERPINB5, SERPINE1, SERTM2, SHISA3, SIX2, SLC17A3, SLC23A3,
SLC28A2, SLC45A2, SLC4A10, SLK, SLX1B, SNX22, SP5, SPAG4, SPATA31C2, SRPX2, SSX2IP, STEAP4, SUPT20HL1, SYNGR4, SYT12, TAS2R31, TBC1D31, TBCB, TBX20, TDRD6, TF, THAP7, TLN2, TMA7B, TMCO2,
TMDD1, TMEM121, TMEM132E, TMEM200C, TMEM245, TMPRSS11A, TMPRSS4, TOM1, TRADD, TRAPPC4, TRPV5, TTC34, TTLL8, TXNDC2, UBAP2, UBE3D, UBXN10, UGT2B7, ULK2, UNC45B, UTP23, VTCN1, WEE2, WNT8A, ZBTB2,
ZC2HC1B, ZNF429, ZNF536, ZNF596, ZNF648, ZNF665, ZNF705A, ZNF726
